CRCGN017_MCF10A.TP53.M_24H:E18
Homo sapiens, Harmonizome dataset Carcinogenome Chemical Perturbation Carcinogenicity Signatures

tetrakis(hydroxymethyl)phos-phonium chloride 11.27 um perturbation at 24 h in MCF10A.TP53.M (Carcinogenome)

Set type: small molecule perturbation
Association: gene-small molecule perturbation associations by differential expression of gene following small molecule perturbation
Measurement: gene expression by L1000 assay

Increased expression (7):
- SSBP2 (single stranded DNA binding protein 2)
- RPL39L (ribosomal protein L39 like)
- TOMM34 (translocase of outer mitochondrial membrane 34)
- ABHD4 (abhydrolase domain containing 4, N-acyl phospholipase B)
- MYLK (myosin light chain kinase)
- ACAA1 (acetyl-CoA acyltransferase 1)
- STK10 (serine/threonine kinase 10)

Decreased expression (10):
CCDC86 PCNA LYPLA1 PRPF4 ZMYM2 SNRPB CSNK2A2 GDF15 TENT4A PANK2
